Organism: Homo sapiens
Source: Harmonizome dataset CMAP Signatures of Differentially Expressed Genes for Small Molecules
Set type: small molecule perturbation
Association: gene-small molecule associations by differential expression of gene following small molecule perturbation
Measurement: gene expression by microarray

Increased expression (98):
ADAM29, ADAM8, ADRA2B, AKR1C1, ALOX5AP, AMN, ANGPTL2, ANKH, APBA2, BDKRB2, BTN3A1, CACNB1, CACTIN, CARTPT, CD58, COL13A1, COL4A6, COL7A1, CPS1, DCTN1, DGKQ, DIO2, DPF1, EFNB3, FAIM2,
FBXO2, GADD45G, GAS7, GREB1L, HCFC1, HIC2, HPX, HR, HRH1, IFI6, IFIT1, IFT27, INPP4A, KIF13A, KLHL25, LILRB3, LRCH4, LY6G6C, MAN1A2, MAP1A, MDM2, MLXIP, MMP3, MPZ, MUC5AC,
MVB12B, MX2, MXD4, MYH14, MYH6, NECAB2, NEK9, NFIB, NPIPB15, OAS1, OSBPL10, PCDHB12, PER1, PHLDA1, PLAU, PLLP, POPDC3, PPP2R5B, PTAFR, RAPGEF5, REC8, RGS12, SERPINE1, SGCD, SLC14A2,
SLC16A3, SLC17A2, SLCO2A1, SNCA, SP100, SRC, STAT2, SYNPO, TAFAZZIN, TAOK2, TAPBP, TAPT1, TBL1Y, TGFB2, TNFRSF25, TSNAXIP1, TTLL7, TULP1, UBQLN4, USP2, XRCC4, ZER1, ZFP64

Decreased expression (98):
- ACTG2 (actin gamma 2, smooth muscle)
- ACTR8 (actin related protein 8)
- ADPRM (ADP-ribose/CDP-alcohol diphosphatase, manganese dependent)
- AFAP1 (actin filament associated protein 1)
- ANXA2P3 (annexin A2 pseudogene 3)
- ATAT1 (alpha tubulin acetyltransferase 1)
- BMP15 (bone morphogenetic protein 15)
- CA11 (carbonic anhydrase 11 (inactive))
- CAPG (capping actin protein, gelsolin like)
- CCDC134 (coiled-coil domain containing 134)
- CCT6B (chaperonin containing TCP1 subunit 6B)
- CENPO (centromere protein O)
- CGREF1 (cell growth regulator with EF-hand domain 1)
- CHST8 (carbohydrate sulfotransferase 8)
- CIDEB (cell death inducing DFFA like effector b)
- CORT (cortistatin)
- CPNE7 (copine 7)
- CRIP1 (cysteine rich protein 1)
- CSTA (cystatin A)
- CYP17A1 (cytochrome P450 family 17 subfamily A member 1)
- CYP4F11 (cytochrome P450 family 4 subfamily F member 11)
- DOK5 (docking protein 5)
- DPY19L1P1 (DPY19L1 pseudogene 1)
- DRD1 (dopamine receptor D1)
- FBXL6 (F-box and leucine rich repeat protein 6)
- FKBP1B (FKBP prolyl isomerase 1B)
- FLJ22184
- GARRE1 (granule associated Rac and RHOG effector 1)
- GFI1 (growth factor independent 1 transcriptional repressor)
- GRPR (gastrin releasing peptide receptor)
- GTF3C5 (general transcription factor IIIC subunit 5)
- H2AC18 (H2A clustered histone 18)
- H4C4 (H4 clustered histone 4)
- H4C5 (H4 clustered histone 5)
- HERC3 (HECT and RLD domain containing E3 ubiquitin protein ligase 3)
- HS3ST3A1 (heparan sulfate-glucosamine 3-sulfotransferase 3A1)
- HTR1E (5-hydroxytryptamine receptor 1E)
- IFT140 (intraflagellar transport 140)
- IL2 (interleukin 2)
- KLF2 (KLF transcription factor 2)
- KREMEN2 (kringle containing transmembrane protein 2)
- LINC03124 (long independently transcribed non-coding RNA 3124)
- MPP3 (MAGUK p55 scaffold protein 3)
- NOCT (nocturnin)
- NPTX1 (neuronal pentraxin 1)
- NPY5R (neuropeptide Y receptor Y5)
- NXPE3 (neurexophilin and PC-esterase domain family member 3)
- OR1G1 (olfactory receptor family 1 subfamily G member 1)
- OVOL1 (ovo like transcriptional repressor 1)
- PACS1 (phosphofurin acidic cluster sorting protein 1)
- PDE6B (phosphodiesterase 6B)
- PDK1 (pyruvate dehydrogenase kinase 1)
- PDK4 (pyruvate dehydrogenase kinase 4)
- PLPPR1 (phospholipid phosphatase related 1)
- POM121 (POM121 transmembrane nucleoporin)
- PRKACG (protein kinase cAMP-activated catalytic subunit gamma)
- RAB3D (RAB3D, member RAS oncogene family)
- RIN1 (Ras and Rab interactor 1)
- RIN2 (Ras and Rab interactor 2)
- RPL10L (ribosomal protein L10 like)
- RUNDC3B (RUN domain containing 3B)
- S100A7 (S100 calcium binding protein A7)
- SIPA1L3 (signal induced proliferation associated 1 like 3)
- SLC25A23 (solute carrier family 25 member 23)
- SLC3A1 (solute carrier family 3 member 1)
- SLC7A2 (solute carrier family 7 member 2)
- SNTA1 (syntrophin alpha 1)
- SPTLC3 (serine palmitoyltransferase long chain base subunit 3)
- SSTR4 (somatostatin receptor 4)
- SULT1B1 (sulfotransferase family 1B member 1)
- SYNC (syncoilin, intermediate filament protein)
- TAP1 (transporter 1, ATP binding cassette subfamily B member)
- TBC1D19 (TBC1 domain family member 19)
- TCTA (T cell leukemia translocation altered)
- TFF2 (trefoil factor 2)
- THNSL2 (threonine synthase like 2)
- TNFSF9 (TNF superfamily member 9)
- TNS2 (tensin 2)
- TRAIP (TRAF interacting protein)
- TRAPPC11 (trafficking protein particle complex subunit 11)
- TRAPPC14 (trafficking protein particle complex subunit 14)
- TSGA10 (testis specific 10)
- UBTD1 (ubiquitin domain containing 1)
- UPK3B (uroplakin 3B)
- USP27X (ubiquitin specific peptidase 27 X-linked)
- VEGFC (vascular endothelial growth factor C)
- VEZT (vezatin, adherens junctions transmembrane protein)
- XAB2 (XPA binding protein 2)
- YEATS4 (YEATS domain containing 4)
- ZFP30 (ZFP30 zinc finger protein)
- ZNF134 (zinc finger protein 134)
- ZNF16 (zinc finger protein 16)
- ZNF204P (zinc finger protein 204, pseudogene)
- ZNF532 (zinc finger protein 532)
- ZNF606 (zinc finger protein 606)
- ZNF711 (ZFX family zinc finger ZNF711)
- ZNF747 (zinc finger protein 747)
- ZNF750 (zinc finger protein 750)

Gene set: probucol-5626
